Gene set: demecolcine-1103
Species: Homo sapiens
Database: Harmonizome dataset CMAP Signatures of Differentially Expressed Genes for Small Molecules
Set type: small molecule perturbation
Association: gene-small molecule associations by differential expression of gene following small molecule perturbation
Measurement: gene expression by microarray

Increased expression (100):
- VPS54 (VPS54 subunit of GARP complex)
- ARHGAP29 (Rho GTPase activating protein 29)
- MAP2K3 (mitogen-activated protein kinase kinase 3)
- EPHA4 (EPH receptor A4)
- SLC37A1 (solute carrier family 37 member 1)
- AKR1C1 (aldo-keto reductase family 1 member C1)
- UBE2D4 (ubiquitin conjugating enzyme E2 D4)
- STC1 (stanniocalcin 1)
- MTA1 (metastasis associated 1)
- KCTD2 (potassium channel tetramerization domain containing 2)
- NAT9 (N-acetyltransferase 9)
- ARMC6 (armadillo repeat containing 6)
- TRAF4 (TNF receptor associated factor 4)
- TBL1X (transducin beta like 1 X-linked)
- ZNF318 (zinc finger protein 318)
- RAP1GAP2 (RAP1 GTPase activating protein 2)
- HOXC13 (homeobox C13)
- RHBDF2 (rhomboid 5 homolog 2)
- HYAL2 (hyaluronidase 2)
- ZYX (zyxin)
- DUSP4 (dual specificity phosphatase 4)
- AREG (amphiregulin)
- MGLL (monoglyceride lipase)
- ABCA3 (ATP binding cassette subfamily A member 3)
- TUFT1 (tuftelin 1)
- TRIB1 (tribbles pseudokinase 1)
- PLCG1 (phospholipase C gamma 1)
- TLE3 (TLE family member 3, transcriptional corepressor)
- MYO1B (myosin IB)
- JUND (JunD proto-oncogene, AP-1 transcription factor subunit)
- SUN2 (Sad1 and UNC84 domain containing 2)
- ATF3 (activating transcription factor 3)
- MYH9 (myosin heavy chain 9)
- HJURP (Holliday junction recognition protein)
- TBC1D22A (TBC1 domain family member 22A)
- PLCG2 (phospholipase C gamma 2)
- DUSP8 (dual specificity phosphatase 8)
- AAR2 (AAR2 splicing factor)
- SRF (serum response factor)
- BAP1 (BRCA1 associated deubiquitinase 1)
- SIN3B (SIN3 transcription regulator family member B)
- DTNA (dystrobrevin alpha)
- EHBP1 (EH domain binding protein 1)
- TRIM2 (tripartite motif containing 2)
- CLTB (clathrin light chain B)
- KRT86 (keratin 86)
- SLC31A2 (solute carrier family 31 member 2)
- LCP1 (lymphocyte cytosolic protein 1)
- CLIP1 (CAP-Gly domain containing linker protein 1)
- MDH2 (malate dehydrogenase 2)
- TLE1 (TLE family member 1, transcriptional corepressor)
- MTMR6 (myotubularin related protein 6)
- HLA-B (major histocompatibility complex, class I, B)
- GPRC5A (G protein-coupled receptor class C group 5 member A)
- EPPK1 (epiplakin 1)
- PPM1B (protein phosphatase, Mg2+/Mn2+ dependent 1B)
- ATXN1 (ataxin 1)
- HECTD4 (HECT domain E3 ubiquitin protein ligase 4)
- TRIO (trio Rho guanine nucleotide exchange factor)
- SIKE1 (suppressor of IKBKE 1)
- DAAM1 (dishevelled associated activator of morphogenesis 1)
- ST3GAL1 (ST3 beta-galactoside alpha-2,3-sialyltransferase 1)
- TROAP (trophinin associated protein)
- USP6NL (USP6 N-terminal like)
- TRIM16 (tripartite motif containing 16)
- TGFB3 (transforming growth factor beta 3)
- LPIN1 (lipin 1)
- SMAD3 (SMAD family member 3)
- FBXL18 (F-box and leucine rich repeat protein 18)
- CAMTA1 (calmodulin binding transcription activator 1)
- DNMT3B (DNA methyltransferase 3 beta)
- RMND5B (required for meiotic nuclear division 5 homolog B)
- ZC3H12A (zinc finger CCCH-type containing 12A)
- LDLR (low density lipoprotein receptor)
- PI4K2A (phosphatidylinositol 4-kinase type 2 alpha)
- CACNG4 (calcium voltage-gated channel auxiliary subunit gamma 4)
- CRISPLD2 (cysteine rich secretory protein LCCL domain containing 2)
- F2RL1 (F2R like trypsin receptor 1)
- GON4L (gon-4 like)
- PPP1R10 (protein phosphatase 1 regulatory subunit 10)
- VCL (vinculin)
- ACTN4 (actinin alpha 4)
- MUS81 (MUS81 structure-specific endonuclease subunit)
- ATRN (attractin)
- TRMO (tRNA methyltransferase O)
- MMD (monocyte to macrophage differentiation associated)
- DNMBP (dynamin binding protein)
- RRP8 (ribosomal RNA processing 8)
- PC (pyruvate carboxylase)
- NFAT5 (nuclear factor of activated T cells 5)
- JUN (Jun proto-oncogene, AP-1 transcription factor subunit)
- POLDIP2 (DNA polymerase delta interacting protein 2)
- KHNYN (KH and NYN domain containing)
- ZMYND8 (zinc finger MYND-type containing 8)
- GTF2IRD1 (GTF2I repeat domain containing 1)
- RIOK3 (RIO kinase 3)
- SMC2 (structural maintenance of chromosomes 2)
- GRAMD2B (GRAM domain containing 2B)
- AGRN (agrin)
- SLC7A11 (solute carrier family 7 member 11)

Decreased expression (100):
- ANAPC2 (anaphase promoting complex subunit 2)
- ANKHD1 (ankyrin repeat and KH domain containing 1)
- ANXA2P2 (annexin A2 pseudogene 2)
- AOPEP (aminopeptidase O (putative))
- ASRGL1 (asparaginase and isoaspartyl peptidase 1)
- ATP6V0E2 (ATPase H+ transporting V0 subunit e2)
- ATP6V1H (ATPase H+ transporting V1 subunit H)
- BBS1 (Bardet-Biedl syndrome 1)
- BPHL (biphenyl hydrolase like)
- C1orf216 (chromosome 1 open reading frame 216)
- C1orf35 (chromosome 1 open reading frame 35)
- CCDC28A (coiled-coil domain containing 28A)
- CDC73 (cell division cycle 73)
- CDIPT (CDP-diacylglycerol--inositol 3-phosphatidyltransferase)
- CDKN2AIP (CDKN2A interacting protein)
- CHUK (component of inhibitor of nuclear factor kappa B kinase complex)
- CINP (cyclin dependent kinase 2 interacting protein)
- COA4 (cytochrome c oxidase assembly factor 4 homolog)
- COX6B1 (cytochrome c oxidase subunit 6B1)
- CPTP (ceramide-1-phosphate transfer protein)
- CREG1 (cellular repressor of E1A stimulated genes 1)
- DDA1 (DET1 and DDB1 associated 1)
- DDX31 (DEAD-box helicase 31)
- DHX8 (DEAH-box helicase 8)
- DYNLT3 (dynein light chain Tctex-type 3)
- ECHDC1 (ethylmalonyl-CoA decarboxylase 1)
- EFHD1 (EF-hand domain family member D1)
- ESF1 (ESF1 nucleolar pre-rRNA processing protein)
- FAM86C1P (family with sequence similarity 86 member C1, pseudogene)
- FAR2 (fatty acyl-CoA reductase 2)
- FN3KRP (fructosamine 3 kinase related protein)
- GFOD2 (Gfo/Idh/MocA-like oxidoreductase domain containing 2)
- GJA1 (gap junction protein alpha 1)
- GMPPA (GDP-mannose pyrophosphorylase A)
- GTPBP3 (GTP binding protein 3, mitochondrial)
- GTPBP6 (GTP binding protein 6)
- H2AC6 (H2A clustered histone 6)
- H2BC7 (H2B clustered histone 7)
- H3C10 (H3 clustered histone 10)
- HOXA5 (homeobox A5)
- HPF1 (histone PARylation factor 1)
- HSPE1 (heat shock protein family E (Hsp10) member 1)
- HTRA1 (HtrA serine peptidase 1)
- IFITM2 (interferon induced transmembrane protein 2)
- IFT46 (intraflagellar transport 46)
- IFT56 (intraflagellar transport 56)
- LOC100129361
- LY6E (lymphocyte antigen 6 family member E)
- MAFG (MAF bZIP transcription factor G)
- MAGEF1 (MAGE family member F1)
- MAP6D1 (MAP6 domain containing 1)
- MCRS1 (microspherule protein 1)
- MOCS2 (molybdenum cofactor synthesis 2)
- MTHFS (methenyltetrahydrofolate synthetase)
- NEMF (nuclear export mediator factor)
- NHERF1 (NHERF family PDZ scaffold protein 1)
- NOC4L (nucleolar complex associated 4 homolog)
- NPY1R (neuropeptide Y receptor Y1)
- OXSM (3-oxoacyl-ACP synthase, mitochondrial)
- PDZK1 (PDZ domain containing 1)
- PELP1 (proline, glutamate and leucine rich protein 1)
- PEX11A (peroxisomal biogenesis factor 11 alpha)
- PITPNB (phosphatidylinositol transfer protein beta)
- PRMT1 (protein arginine methyltransferase 1)
- RAB8B (RAB8B, member RAS oncogene family)
- RALA (RAS like proto-oncogene A)
- RBM42 (RNA binding motif protein 42)
- RFC4 (replication factor C subunit 4)
- S100A14 (S100 calcium binding protein A14)
- SCAMP2 (secretory carrier membrane protein 2)
- SEC22A (SEC22 homolog A, vesicle trafficking protein)
- SFXN1 (sideroflexin 1)
- SLC1A5 (solute carrier family 1 member 5)
- SLC25A28 (solute carrier family 25 member 28)
- SLC39A7 (solute carrier family 39 member 7)
- SMNDC1 (survival motor neuron domain containing 1)
- SPANXC (SPANX family member C)
- SUMO4 (small ubiquitin like modifier 4)
- TAF15 (TATA-box binding protein associated factor 15)
- TCEAL4 (transcription elongation factor A like 4)
- TLE5 (TLE family member 5, transcriptional modulator)
- TMEM134 (transmembrane protein 134)
- TMEM177 (transmembrane protein 177)
- TOE1 (target of EGR1, exonuclease)
- TOM1L1 (target of myb1 like 1 membrane trafficking protein)
- TOMM40 (translocase of outer mitochondrial membrane 40)
- TTC17 (tetratricopeptide repeat domain 17)
- TUBA4A (tubulin alpha 4a)
- TUBB6 (tubulin beta 6 class V)
- UFM1 (ubiquitin fold modifier 1)
- UNG (uracil DNA glycosylase)
- UQCR11 (ubiquinol-cytochrome c reductase, complex III subunit XI)
- VASP (vasodilator stimulated phosphoprotein)
- WDR18 (WD repeat domain 18)
- ZBED8 (zinc finger BED-type containing 8)
- ZCCHC8 (zinc finger CCHC-type containing 8)
- ZNF124 (zinc finger protein 124)
- ZNF253 (zinc finger protein 253)
- ZNF302 (zinc finger protein 302)
- ZNF580 (zinc finger protein 580)
